# LJP006 SKBR3 24H-A443654-1.11

Organism: Homo sapiens
Source: Enrichr library LINCS L1000 Chem Pert
Set type: genes differentially expressed after treatment with a drug or compound
Resource: https://clue.io/

Up-regulated or higher (117):
ABCC6, ACSF2, AGT, AIF1, AMPD3, ANKRD10, AP3S1, APOA2, APOB, APOC2, ARG1, BEX1, C6orf62, CA1, CCL5, CCND2, CD70, CDKN1B, CES2, CHERP, CHN2, COL4A5, CST1, CTSG, CXCL10,
CXCL8, CXCL9, CYBRD1, DDX52, DEPTOR, DLX2, DST, EIF1AX, EIF3E, EREG, EXPH5, FAM13A, FAM8A1, FEZ1, FOXD1, GAS7, GATM, GNAI1, GOLGA8H, GPM6A, H1-2, H2BC12, H2BC5, H2BC9, HSD11B2,
IFI44L, IFITM1, IGBP1, IGF2BP2, IRS1, ITGB4, ITM2A, ITM2C, KHDC4, LGALS1, LGALS3, LOX, LST1, MBNL2, MICB, MINDY1, MXI1, NACC2, NINJ2, NME4, NR4A2, PAK1, PAM, PBX3, PDZK1,
PEG3, PGLS, PHLPP1, PLS1, PNMA2, PRPF4, PSTPIP2, PTGER4, PTX3, RBP1, RCBTB2, RHOBTB3, RHOV, RPL28, RPL31, RSL1D1, SEC14L1, SEC24A, SERPINF1, SGCB, SH3BGRL, SLC1A3, SNHG32, SNX6, SOD2,
SOX9, SPRY2, TENT5A, TF, TMT1A, TNNT1, TOM1L1, TPBG, TPP1, TSPAN7, XIST, YTHDF1, ZBTB18, ZBTB43, ZNF292, ZNF331, ZNF91

Down-regulated or lower (119):
- ACLY (ATP citrate lyase)
- ACP3 (acid phosphatase 3)
- AEBP1 (AE binding protein 1)
- AKR1B10 (aldo-keto reductase family 1 member B10)
- AKR1C1 (aldo-keto reductase family 1 member C1)
- AKR1C2 (aldo-keto reductase family 1 member C2)
- AKT1 (AKT serine/threonine kinase 1)
- ALCAM (activated leukocyte cell adhesion molecule)
- ALDH1A1 (aldehyde dehydrogenase 1 family member A1)
- ANXA7 (annexin A7)
- AQP3 (aquaporin 3 (Gill blood group))
- ARPC1B (actin related protein 2/3 complex subunit 1B)
- ASNS (asparagine synthetase (glutamine-hydrolyzing))
- ATP1B1 (ATPase Na+/K+ transporting subunit beta 1)
- ATP6V0B (ATPase H+ transporting V0 subunit b)
- CCNA2 (cyclin A2)
- CCND1 (cyclin D1)
- CD24 (CD24 molecule)
- CDK1 (cyclin dependent kinase 1)
- CEACAM5 (CEA cell adhesion molecule 5)
- CEP15 (centrosomal protein 15)
- CFD (complement factor D)
- CLU (clusterin)
- CMAHP (cytidine monophospho-N-acetylneuraminic acid hydroxylase, pseudogene)
- COPB2 (coat protein complex I subunit beta 2)
- CRIP1 (cysteine rich protein 1)
- CRIP2 (cysteine rich protein 2)
- CSRP1 (cysteine and glycine rich protein 1)
- CYB5A (cytochrome b5 type A)
- CYCS (cytochrome c, somatic)
- CYP1B1 (cytochrome P450 family 1 subfamily B member 1)
- DCK (deoxycytidine kinase)
- DCN (decorin)
- DHCR24 (24-dehydrocholesterol reductase)
- DLD (dihydrolipoamide dehydrogenase)
- DYNLL1 (dynein light chain LC8-type 1)
- ELF3 (E74 like ETS transcription factor 3)
- EMP1 (epithelial membrane protein 1)
- EPAS1 (endothelial PAS domain protein 1)
- FASN (fatty acid synthase)
- FDFT1 (farnesyl-diphosphate farnesyltransferase 1)
- FGFR2 (fibroblast growth factor receptor 2)
- FH (fumarate hydratase)
- G3BP1 (G3BP stress granule assembly factor 1)
- GALE (UDP-galactose-4-epimerase)
- GCHFR (GTP cyclohydrolase I feedback regulator)
- GNPDA1 (glucosamine-6-phosphate deaminase 1)
- GTF2A2 (general transcription factor IIA subunit 2)
- GULP1 (GULP PTB domain containing engulfment adaptor 1)
- HSPA1A (heat shock protein family A (Hsp70) member 1A)
- HSPA8 (heat shock protein family A (Hsp70) member 8)
- HSPB1 (heat shock protein family B (small) member 1)
- HSPH1 (heat shock protein family H (Hsp110) member 1)
- IGL (immunoglobulin lambda locus)
- ITGB5 (integrin subunit beta 5)
- JCHAIN (joining chain of multimeric IgA and IgM)
- JPT2 (Jupiter microtubule associated homolog 2)
- KMO (kynurenine 3-monooxygenase)
- KRT13 (keratin 13)
- KRT15 (keratin 15)
- KRT19 (keratin 19)
- KRT4 (keratin 4)
- LBR (lamin B receptor)
- LRIG1 (leucine rich repeats and immunoglobulin like domains 1)
- LRP8 (LDL receptor related protein 8)
- LUM (lumican)
- MAGEA3 (MAGE family member A3)
- MAGEA6 (MAGE family member A6)
- MSL1 (MSL complex subunit 1)
- MSMB (microseminoprotein beta)
- MTA1 (metastasis associated 1)
- MTHFD2 (methylenetetrahydrofolate dehydrogenase (NADP+ dependent) 2, methenyltetrahydrofolate cyclohydrolase)
- MUC5AC (mucin 5AC, oligomeric mucus/gel-forming)
- MYC (MYC proto-oncogene, bHLH transcription factor)
- NELL2 (neural EGFL like 2)
- NKX3-1 (NK3 homeobox 1)
- NPY1R (neuropeptide Y receptor Y1)
- NTS (neurotensin)
- ODC1 (ornithine decarboxylase 1)
- PCNA (proliferating cell nuclear antigen)
- PFKP (phosphofructokinase, platelet)
- PGD (phosphogluconate dehydrogenase)
- PPA2 (inorganic pyrophosphatase 2)
- PPIC (peptidylprolyl isomerase C)
- PRKCD (protein kinase C delta)
- PSMA7 (proteasome 20S subunit alpha 7)
- PTGDS (prostaglandin D2 synthase)
- PYCR1 (pyrroline-5-carboxylate reductase 1)
- RALB (RAS like proto-oncogene B)
- RARRES1 (retinoic acid receptor responder 1)
- RER1 (retention in endoplasmic reticulum sorting receptor 1)
- RGS13 (regulator of G protein signaling 13)
- RIN2 (Ras and Rab interactor 2)
- RRM2 (ribonucleotide reductase regulatory subunit M2)
- RUFY3 (RUN and FYVE domain containing 3)
- SDC1 (syndecan 1)
- SDC4 (syndecan 4)
- SELE (selectin E)
- SLPI (secretory leukocyte peptidase inhibitor)
- SPINT2 (serine peptidase inhibitor, Kunitz type 2)
- SPON2 (spondin 2)
- SPRR3 (small proline rich protein 3)
- SQSTM1 (sequestosome 1)
- SREBF1 (sterol regulatory element binding transcription factor 1)
- STXBP1 (syntaxin binding protein 1)
- TACSTD2 (tumor associated calcium signal transducer 2)
- TAGLN2 (transgelin 2)
- TARP (TCR gamma alternate reading frame protein)
- TBC1D4 (TBC1 domain family member 4)
- TM4SF1 (transmembrane 4 L six family member 1)
- TSPAN13 (tetraspanin 13)
- TTC39A (tetratricopeptide repeat domain 39A)
- TXN (thioredoxin)
- TXNRD1 (thioredoxin reductase 1)
- UAP1 (UDP-N-acetylglucosamine pyrophosphorylase 1)
- UBE3C (ubiquitin protein ligase E3C)
- VAPB (VAMP associated protein B and C)
- XBP1 (X-box binding protein 1)
- YBX3 (Y-box binding protein 3)
